Organism: Homo sapiens
Source: KEA3, kinase perturbations GEO library
Content: genes that change after a single kinase is perturbed (GEO study)

Genes (328):
ACP3, ACTB, ACTG1, AGPAT5, ALDH2, ALG5, ANP32B, ANP32E, ANXA4, ARL8B, ARMC1, ARPC2, ASPM, ASS1, ATAD2, ATF4, ATP1B3, ATP5MC3, ATP5PF, ATP6V0B, AZU1, BMI1, BRD2, BUB3, C19orf53,
C1QBP, CACYBP, CALM2, CANX, CASP8AP2, CCNA2, CCNB1, CCNB2, CCNC, CCT2, CCT3, CDC20, CDK1, CDK4, CDKN1A, CENPU, CFL1, CHAF1A, CKS1B, CKS2, CMTM6, CNOT7, CORO1C, CXCR4, DACH1,
DAZAP2, DCP2, DDX18, DDX21, DDX39A, DDX46, DEK, DHRS9, DHX15, DLD, DNAJC9, DNMT1, DTL, DUT, EEF1A1, EFR3A, EGR1, EIF1, EIF1AXP1, EIF3E, EIF4A3, EIF4EBP1, ELF1, ELOVL5, ENO1,
EPRS1, ERGIC2, F3, FABP5P2, FANCI, FEN1, FLT3, GAPDH, GARS1, GINS1, GLUD1, GLUL, GNA15, GNB1, GNG5, GOLGA8EP, GPX1, GRB2, GTF3A, H2AZ1, H2AZ2, H3P16, H3P6, H4C3, HAT1,
HDAC2, HDGF, HERPUD1, HINT1, HMGB1, HMGB1P1, HMGB2, HMGN1, HMGN2, HMGN3, HNRNPA1, HNRNPA1P50, HNRNPA2B1, HNRNPAB, HNRNPM, HNRNPR, HPRT1, HSP90AA1, HSP90B1, HSPA14, HSPA8, HSPA9, HSPD1, HSPE1, HSPH1,
IARS1, IARS2, IER2, ILF2, IMPA1, IRF8, ITGAL, JARID2, JTB, JUND, KIAA0930, KIF11, KIF14, KPNA2, KPNA3, KPNB1, KTN1, LAPTM4B, LAPTM5, LBR, LCP1, LDHA, LDHB, LITAF, LMNB1,
LOC100129361, LOC643287, LOC728900, LOC730107, LPCAT1, LSM6, LYPLA1, MAD2L1, MAPK6, MBNL1, MCM10, MCM2, MCM3, MCM4, MCM6, MCM7, MIF, MLEC, MRPL18, MRPL20, MRPL35, MSN, MTDH, MTHFD1, MTHFD2,
MYC, NAA15, NHP2, NIPA2, NME1, NME1-NME2, NOP56, NPM1, NUCB2, NUCKS1, NUCLEOLIN, NUP153, NUSAP1, NUTF2, OAZ1, ODC1, OSBPL8, PCLAF, PCNA, PDIA6, PDLIM1, PEBP1, PFN1, PHB2, PLAC8,
PLIN3, PLP2, PMAIP1, POP5, PPA1, PPIA, PPP2R2A, PRDX3, PRDX6, PRICKLE4, PRIM1, PRPF40A, PRTN3, PSMA1, PSMA2, PSMA3, PTBP1, PTDSS1, PTMA, PTMAP8, RAB5IF, RAB8A, RACGAP1, RAD21, RAD51AP1,
RAN, RBBP4, RBM39, RFC3, RFC4, RFC5, RNF138, RPA1, RPA2, RPL12, RPL13A, RPL18A, RPL23A, RPL3P7, RPLP0, RPLP1, RPLP2, RPN2, RPS12, RPS18, RPS23, RPS26P25, RPS27A, RPS28P4, RPS29,
RPSA2, RRM1, RRM2, RSRC1, SACM1L, SAMHD1, SARAF, SATB1, SCAF11, SCD, SELENOT, SEPHS2, SERBP1, SETP4, SHCBP1, SHLD2, SLBP, SLC25A5, SLC38A1, SLC38A2, SLC7A5, SMC3, SNRPD2, SNRPE, SNRPG,
SOCS2, SRGN, SRP72, SRSF1, SRSF2, SRSF3, SSRP1, STARD7, SUB1, SUZ12P1, SYK, SYNCRIP, TALDO1, TASL, TDP2, TFDP1, TFRC, TMX1, TNPO1, TOMM20, TOP1, TOP2A, TOPBP1, TPX2, TRIP13,
TRMT5, TST, TUBA1B, TUBA1C, TUBB, TUBB4B, TUBB6, TXNDC5, TYMS, UBA2, UBB, UBE2C, UNG, UQCRFS1, USP1, USP14, UTP20, VAMP8, WSB2, XPOT, YARS1, YWHAB, ZC3H15, ZFP36, ZFP36L2,
ZNF22, ZNF706, ZWINT

Set: SYK KNOCKDOWN HUMAN GSE54065 SAMPLE 1960
